Gene set: Flavoxate-1255 mg/kg in CMC-Rat-Heart-1d
Species: Rattus norvegicus
Database: Enrichr library DrugMatrix
Set type: genes differentially expressed in rat or human cells and tissues after a compound
Resource: https://ntp.niehs.nih.gov/drugmatrix/

Up-regulated or higher (287):
Abcb6, Abcf1, Acacb, Acads, Acadvl, Acat1, Acta1, Adamts1, Afg3l2, Agrn, Aifm1, Akr1b1, Akt2, Aldh6a1, Alpk3, Amhr2, Ankmy2, Apoo, Araf, Arf5, Atf3, Atp1b1, Atp2b1, Atp5f1d, Atp5mc3,
Atp5pb, Atp6v0b, Babam2, Bag3, Bhlhe41, Brox, Btg2, Bud31, Bzw2, C18h18orf32, C1h19orf12, Casq2, Ccdc141, Ccl5, Chkb, Chst10, Ckm, Clic2, Clpx, Cmbl, Cops6, Coq10a, Cox10, Cox14, Cox6a2,
Cox7b, Cox8b, Cpd, Cpt2, Csnk1d, Ddc, Ddx6, Depp1, Dhrs11, Dlat, Dlc1, Dnajc15, Dnlz, Dnpep, Dsp, Egr1, Emc10, Enc1, Etfb, Fabp2, Fabp4, Fam89b, Fhl2, Fitm2, Fos,
Fth1, G3bp2, Glod5, Gnb1, Got2, Gpc1, Gpcpd1, Gpihbp1, Gstp1, H1f0, Hadhb, Hand1, Hcfc1r1, Hectd1, Herpud1, Hhatl, Higd2a, Hip1, Hipk2, Hk1, Hmg20b, Hrc, Hrg, Hspa4, Hspa5,
Hspa8, Hspb6, Hspb7, Hspb8, Idh3g, Inha, Inpp5j, Isoc2b, Ivd, Jun, Junb, Jup, Kcna2, Kcnt1, Klc1, Klf9, Kmt2b, Lamb2, Larp4b, Ldb3, Ldhal1, Lmod2, LOC120101643, Lrrc4b, Lsm14a,
Luc7l2, Lynx1, Macrod1, Man1c1, Man2c1, Map1a, Marchf6, Mavs, Mbd3, Me1, Med25, Mfn1, Micos10, Mmp15, Mpst, Mrfap1, Mrpl28, Mrpl42, Mrpl53, Mrpl9, Mrps12, Mrps16, Mrps23, Mrps33, Mrps9,
Msrb1, Myadm, Mybpc3, Myh9, Mylk3, Mypn, Ncoa1, Ndrg4, Ndufa10l1, Ndufb11, Ndufb5, Ndufb8, Ndufs7, Nedd4, Nexn, Nf1, Ngdn, Nisch, Nlgn2, Nme2, Nploc4, Nptxr, Ntmt1, Nudt4, Obscn,
Pabir1, Pacsin2, Park7, Pcca, Pccb, Pdia3, Pdk2, Pdlim3, Pdp1, Pecr, Penk, Per1, Pfdn1, Pfdn5, Pfkm, Pgk1, Phlda1, Phldb1, Phospho1, Plbd2, Plcg1, Plec, Plxnb1, Plxnd1, Pmpca,
Pnpla2, Ppp1r9b, Ppp2cb, Prkar1a, Prodh1, Prph, Psmb7, Psmd12, Psme1, Ptpa, Pyroxd2, Rab11fip5, Ramp2, Rbpms2, Rere, Retsat, Rexo4, Rhoc, Rpl35a, Rpl6, Rps10, Rps17, Rps20, Rpsa, Rrp7a,
S100g, Sar1b, Sctr, Sdcbp, Sdhb, Sds, Sec31a, Selenof, Serf2, Sert1, Sertad2, Shank3, Sik1, Slc25a20, Slc25a30, Slc2a4, Slc35f5, Slc38a2, Slc6a8, Smad5, Sorbs1, Spink8, Srrm2, Srsf5, Sts,
Suclg1, Swi5, Tacr1, Tcea3, Tcf4, Tfam, Tie1, Timm10, Timm44, Timm8a1, Tmem256, Tmem38a, Tmem50b, Tnni3, Tnnt2, Tob2, Tpm1, Tpp1, Trak1, Trak2, Triobp, Tsc2, Tspan12, Tubb5, Txn1,
Txnip, Tyrobp, Ubr5, Ucp2, Ugp2, Usp14, Usp2, Vegfa, Vps29, Xirp1, Zdhhc4, Zfp36

Down-regulated or lower (313):
Cyp51, Sptbn1, Nsa2, Pcbp1, Cavin1, Sgcb, C1qb, Fhl1, Wdr1, Bri3, Arid2, Dhrs7c, Hip1r, Hacd2, Snx3, Pgap4, Guk1, Lhfpl6, Ppif, Timm23, Cidea, Abi1, Atp5mc1, Tceal9, Slain2,
Kank1, Hprt1, Pgap6, Tle5, Ccn2, Col6a3, Rps15, Slc25a4, C1qbp, Akr1a1, Sox18, Atp5po, Psmd6, Serpini2, Xpo7, Plaa, Fam174a, Cisd1, Churc1, Cnn1, Fam162a, Tmbim6, Tcp1, Jtb, Rpl21,
Tfrc, Plpp7, Dstn, Ndufb10, Acvr1, Rps11, Fmc1, Gpx3, Prdx1, Arf4, Ptgis, Sdhd, Decr1, Hspb3, Nap1l4, Arhgap21, Cavin3, Mfap5, Tnni3k, Nfib, Palm2akap2, Rock2, Gask1b, Mlip, Nme1,
Adprhl1, Pkp2, Hibadh, Fbxw5, Tmed10, Ldaf1, Csrp3, Katnbl1, Ldha, Napa, RT1-Da, Ak3, Ldhb, Smpd1, Schip1, Ackr3, Kdelr2, Cox7a2l, Atp5f1c, Sln, Sod2, Kat2b, Rps19, Ccn3, Trpc4ap,
Zeb1, Phb2, Tmed9, Psmb3, Shmt2, Mmp2, Hmga2, Esam, Alas2, Clu, Psmd2, Atp5mc2, Scp2, Chpt1, Ptcd3, Pdlim1, Cfl1, Cycs, Tmed7, RGD1564906, Hadh, Tpm2, Tpt1, Khk, Commd9,
Jkamp, Fundc1, Hsbp1, Raly, Cdc42, Calm2, Bmal1, Eef1g, Cxcl12, Ghdc, Gadd45a, Rps3a, Flna, Ybx3, Ccr5, Psma4, Atp6v1c1, Rufy1, Tagln, Gsta2, Gda, Vdac3, Selenop, Prps1, Septin2,
Pip5k1c, Pxmp2, Cav1, Hmgn1, Tnfrsf12a, Dcn, Itgb1, Rpl32, Mrps5, Fbln5, Slpi, Pcolce, Csde1, Hmgb1, Sparc, Igfbp5, Aoc3, Cops9, Dennd5a, Ppp1r3c, Hsd17b10, Pts, Lmcd1, Sec11a, Pnp,
LOC690109, Nedd4l, Rheb, Copa, Ltbp4, Fkbp1a, Nipsnap1, Pln, Fads3, Cryab, Eef1b2, Tubb4b, Klhl41, Lrrfip1, Eln, Eif2s1, Ciapin1, Col4a5, Hnrnpk, Rpl10, Bpgm, Tmem50a, Zfp36l1, Itga7, Rtl8a,
Gipc2, Psma6, Ppp2r1b, Rps8, Rpl12, Ppp2ca, Copb2, Me3, Abi3bp, Rarres2, Abhd8, Agl, Ehd4, Col6a1, Lum, Tln2, Acsl1, Myh11, Rraga, Bckdhb, Fgl2, Vdac2, Dynll1, Tsc22d4, Ndufb7,
Tnfaip1, Tgm2, Mrps18a, Efr3a, Ppp1cb, Rpl39, Eif5, Ccng1, Snx5, Postn, Lsm5, Tmed2, Sars1, Sh3bgr, Dock9, RGD1561181, Snrpel1, Pgam1, Mfge8, Ndufaf3, Lamp2, Nnt, Tbca, Fh, Ifngr1,
Anxa5, Wdr18, Asic3, Tmcc2, Samm50, Mgp, G0s2, Ube2b, Ndufaf8, Bcas2, Ccni, Mrps30, Sub1, Egln3, Chchd3, Chordc1, Ybx1, Vim, Egln1, Atp5f1a, Slc25a36, Rps6, Fbxo9, Rnase4, Acly,
Ptpn11, Myl3, Jam2, Acadm, Tceal8, Hspe1, Igfbp6, C19h19orf53, Anxa1, Eif3h, Tpd52l1, Col5a1, Slc25a3, Uso1, Uqcrc2, Rack1, Acaa2, Lamtor1, Ccdc80, Cox5a, Npm1, Hmgn3, Gbe1, Tpm4, Id3,
Btbd1, Dek, Apoe, Itm2c, Doc2g, Sumo3, Cd48, Ndufaf7, Nek7, Ndufv2, Ece1, Pkig, Eci3
